Gene set: Prc2 Interferon-Stimulated Indirectly Mirnas GSE133211 1
Species: Homo sapiens
Database: Enrichr library RNAseq Automatic GEO Signatures Human
Study: GSE133211
Set type: genes differentially expressed between conditions of a GEO RNA-seq study

Up-regulated or higher (250):
AARS1, ABCC1, AC138969.4, AGO4, AGTPBP1, AHR, AKNA, AKR1B15, AKR1C1, AKR1C3, AL135787.1, ALPK1, AP000769.1, APOL4, ARHGEF2, ARL4D, ARMC9, ASAP3, ASNS, ASS1, ATF4, AVPI1, B2M, BACH1, BTN3A1,
BTN3A2, C1R, C1S, C2, C4A, C4B, C4B_2, CACNA1C, CARS1, CCPG1, CD74, CDC42BPA, CDKN2B, CEBPB, CEBPG, CELSR1, CEP120, CH17-5A7.1, CHAC1, CIITA, CLIP1, CLIP4, CLMN, CLSTN2, CLTCL1,
CMTM4, CP, CRTC3, CTH, CXCL9, CYP4F11, DCAF10, DCLK1, DDIT3, DDIT4, DDR2, DLC1, DNHD1, DOCK6, EIF4EBP1, ERN1, FAM117B, FAM167A, FBXO25, FBXW4, FLYWCH1, FMNL1, FNBP1, FOXK1, FYN,
GAA, GADD45A, GARS1, GBP1, GBP1P1, GBP2, GBP5, GCC1, GCLC, GDF15, GLDN, GPCPD1, GPT2, GTF2IRD1, H2AC6, H6PD, HAPSTR1, HDAC4, HLA-A, HLA-B, HLA-C, HLA-DMA, HLA-DOA, HLA-DPA1, HLA-DPB1,
HLA-DQB1, HLA-DRA, HLA-DRB1, HLA-DRB3, HLA-DRB5, HLA-E, HLA-F, HLCS, IDO1, IFT140, IMPA2, INHBE, INPPL1, INSR, IRF1, IRS2, ITPR1, JMY, KCNG1, KCTD15, KDM6B, KDM7A, KIAA1549, KIF21B, KLF4,
KLF5, KLHDC7B, KLHL24, LMTK2, LOC102724560, LURAP1L, MAF, MARF1, MBNL2, MDM4, MEGF9, MID1IP1, MKNK2, MMP2, MSC, MTHFD2, MTUS1, NACC2, NCOA3, NPIPA1, NUPR1, OBSCN, OFD1, OGT, OPN3,
P2RX7, PARP6, PCK2, PCMTD1, PDP1, PKD1, PKD1P1, PKD1P6, PLAC8, PMS2, PPP1R10, PRKCA, PSAT1, PSMB9, PTGES3P1, PTPRH, PYCR1, R3HDM2, RAB3IL1, RB1CC1, RBCK1, RBSN, RETREG3, REXO2, RHBDD1,
RNF187, RNF44, RP11-1212A22.1, RP11-1212A22.4, RP11-572P18.1, RP11-958N24.1, RP4-800G7.2, RPS6KA2, SARM1, SARS1, SCML1, SEL1L, SEL1L3, SEMA3F, SERPING1, SESN2, SIM2, SLC12A7, SLC1A4, SLC1A5, SLC22A15, SLC2A3, SLC35E2B, SLC35F6, SLC3A2,
SLC6A9, SLC7A2, SLC7A5, SLPI, SMG1P5, SNX18, SOCS7, SRXN1, STIM1, SYNE1, TANC2, TAP1, TBC1D2B, TBC1D5, TBL1X, TCEA1, TCEA2, TCP11L2, TDP2, TIGD5, TIMM44, TK2, TMEM268, TNXB, TOX2,
TRIB3, TSC22D3, TUBE1, UBE2H, UBXN7, ULK1, USP40, WARS1, WIPI1, WNT5A, XPOT, XXBAC-BPG246D15.9, YARS1, YPEL5, ZDBF2, ZFP41, ZFYVE28, ZKSCAN1, ZNF275, ZNF516, ZNF623, ZNF740, ZNF768, ZNF783, ZNF862

Down-regulated or lower (250):
AC009950.1, ADAM19, AKT1, ALCAM, ALG8, ALYREF, ANKRD13A, ANLN, ANXA2, APOBEC3B, ATAD2, ATP10A, ATP8B1, BARD1, BAZ1A, BIRC2, CACYBP, CALHM5, CALM3, CAV1, CAVIN1, CBR3, CCDC80, CCL2, CCND3,
CCT3, CCT5, CD109, CD164, CD320, CD59, CD82, CDC20, CDC25A, CDC45, CDK2, CHAF1A, CHEK1, CHORDC1, CIP2A, CLPTM1L, CLSPN, CMPK2, COL7A1, COMMD4, CORO1C, COTL1, COX6B1, CPED1, CTNNAL1,
CXCL12, DBF4B, DBI, DDX46, DDX60L, DHCR24, DIAPH1, DIAPH3, DKK1, DNAJA1, DNAJB1, DNMT1, DPYSL3, DTL, DTYMK, E2F1, ECM1, EED, EEF1A1P6, EHD4, ESCO2, EVA1A, FANCA, FANCI, FEN1,
FMN1, FN3KRP, FSTL1, GINS4, GMNN, GMPR, GNB4, H2AZ1, HAT1, HDAC1, HELZ2, HERC6, HMGB1, HNRNPA1, HNRNPA2B1, HNRNPA3, HNRNPD, HNRNPM, HSP90AA1, HSP90AB1, HSPA1A, HSPA1B, HSPA8, HSPB1, HSPE1,
HSPH1, IFI44, IFI6, IFIH1, IFIT1, IFIT2, IFIT3, IFITM2, IL7R, IRF7, ISG15, ISG20, KHDRBS1, KIF20A, KRT18, LGMN, LMNA, LSM3, MASTL, MATN2, MCM10, MCM2, MCM4, MCM7, MCM8,
MLKL, MSH2, MT-ND6, MT1X, MT2A, MTATP6P1, MX1, MX2, MYBL1, MYD88, MYPN, NCAPD3, NCAPH, NCAPH2, NDUFS5, NEXN, NME1, NRM, NUDC, NUDCD1, OAS1, OAS2, OAS3, OASL, PAICS,
PAPSS2, PARP1, PARP12, PARP4, PCDHGC3, PCNA, PDGFRL, PDZD2, PEG10, PHF19, PI4K2B, PLEKHA4, PLIN3, PLOD2, PLPP4, PLSCR1, PNPT1, POLA2, POLD1, PPIA, PPM1K, PRKCSH, PRKD2, PRMT1, PSMC5,
PSMD2, PTDSS1, PTGES3, PTMA, PTTG1, RAB3B, RAN, RANBP1, RBM3, RFC3, RIGI, RIPK4, RNASEH2A, RPS26, RPSA, RRM1, RRM2, RSAD2, S100A10, SAMD9, SAMD9L, SAMHD1, SCARA3, SDC1, SEMA3A,
SF3A3, SLC25A5, SMC2, SNRPB, SNRPE, SNRPG, SP110, SP140L, SPARC, SPATS2L, SRRT, STMN1, STMN3, TAGLN2, TCF19, TDRD7, TECR, TFDP1, TFPI2, TGFBI, THBS1, THEMIS2, THY1, TIMELESS, TIMP1,
TINAGL1, TJP2, TK1, TMED9, TMEM214, TMX1, TNFSF13B, TOMM22, TPM2, TPM3, TRIM14, TUBA1B, TUBB, TUBB4B, TYMS, UBE2SP1, UHRF1, USP18, VCL, VCP, WDHD1, XRCC5, YWHAH, ZNFX1, ZWINT
